# SAP25

Organism: Homo sapiens
Source: CM4AI KOLF21J CRISPRi Gene Perturbation Atlas, Harmonizome

Up-regulated genes (204):
ABHD16B, ACE2, ACVRL1, ADAMTS9, ADGB, ADGRG1, ADRA2A, APOA2, AQP7, ARHGDIB, ARSF, ASB8, ATG4A, ATOH7, BCHE, BCL2A1, BCO1, BHLHA9, BMX, C9orf152, CABP5, CACNG3, CALHM5, CATSPERZ, CBX8,
CCDC197, CCDC60, CD160, CD300LF, CEACAM8, CERKL, CFAP52, CHIT1, CIMAP3, CIMIP4, CLC, CLCA4, CLEC12A, CMTM2, CNTF, COBLL1, COMMD4, CSGALNACT1, CTAGE1, CYP1A2, CYP2D6, DDC, DDTL, DHX29, DHX32,
DLG3, DLL4, DMP1, DOK2, DONSON, DPEP2NB, DUOX2, EBI3, ECI1, EMX2, ENKD1, ENPP3, ENTPD3, ENTPD8, EPHA10, EPHB3, ERBB3, ESX1, FCN3, FGF4, G0S2, GFI1, GGN, GJB1, GNLY,
GOLGA8K, GRAPL, GTF3C4, GZMM, H1-6, H3-5, H3-7, H4C12, HCFC1R1, HGD, HGF, HKDC1, HLA-DQA1, HLA-DRB5, HORMAD2, HTD2, IL17REL, IL20RB, IL33, IL9R, ITGAM, KCNE4, KMT2E, LAPTM5, LGI1,
LGSN, LHX5, LY6H, LYLDT1, MAB21L3, MAGEB2, MEIS2, MLANA, MS4A4E, MS4A7, MTHFR, MUC16, MYLK2, NBPF19, NEUROD1, NFE2, NFILZ, NGB, NGRN, NLRC3, NMBR, NRL, NRXN1, NUDT18, NUP88,
NXPE1, OR14A16, OR2AT4, OR8A1, ORM2, P3H2, PCDH8, PCDHB6, PCNX1, PDZRN4, PEG10, PGPEP1L, PHRF1, PIK3CG, PLCZ1, PLVAP, PLXNA2, PMP2, PRAP1, PRR15L, PRSS38, PTGIR, PTPN5, PVRIG, RAD9B,
RBMXL1, RGCC, RGS4, RGS9BP, RHOJ, RHOXF2, RNF40, RRP36, SAMD11, SCRIB, SDSL, SEMG1, SERPINB2, SERPINB5, SGCA, SH2B1, SHISA3, SHISA7, SLC22A1, SLC34A1, SLC9A2, SLPI, SNX31, SOWAHB, SOX18,
SPACDR, SPATS1, SPDYE6, SPEF1, SPMIP10, SRPX2, ST6GALNAC2, STEAP4, STKLD1, STYXL2, SYT15, TCN1, TDRD9, TEX46, TMC8, TMEM275, TTC9B, TTR, TUBB1, UBE2I, UGT1A8, UTS2, VGLL2, VWF, XCL1,
XPNPEP2, ZBTB16, ZC3H11B, ZNF516
